Organism: Homo sapiens
Source: CM4AI KOLF21J CRISPRi Gene Perturbation Atlas, Harmonizome

Up-regulated genes (201):
ADHFE1 ADRB2 ADTRP AGTR1 AMIGO3 ANKRD6 AZGP1 B3GNT3 BSND C10orf105 C10orf67 C1QTNF12 C3orf80 CABP7 CCSAP CD1C CD34 CFAP107 CFAP47 CHRNB3 CLDN16 CLDN34 CLEC18B CLEC20A CLEC9A
CNDP1 COLEC10 CRYBA1 CST4 CTAGE9 CTRB1 DCAF12L2 DCDC2 DDN DDX42 DEFB108B DMRT1 DOK2 DRC5 EDAR EIF4A3 EMP1 EPCIP ETS2 EXOC3L1 FAIM2 FAM220A FAM221B FRG2C GABRR1
GIPC3 GLUD2 GMNC GOLGA6B GPR179 GPR22 GPR4 GPR50 GRK7 GRN H2BC1 HAS1 HBG2 HES2 HMGCLL1 HMX2 HNF1B HNRNPUL2 HSPB6 HTR6 IFITM5 IGFBP2 IL12A IL9R IRX4
ISLR2 ITGA2 ITGAX ITIH2 ITK KCNE5 KCNH4 KCNIP3 KCNJ1 KHDC3L KRT77 LAMTOR3 LDHC LENG1 LIPJ LIX1 LMOD3 LRRC38 LTA MAMDC4 MC5R MCHR2 MEIG1 MEIS1 MMP20
MOBP MSLN MTX2 MUCL1 NDP NFKB1 NIBAN3 NIM1K NPAP1 NSD1 NTSR1 NUTM2D OCM ODF4 OR1D2 OR2B6 OR52P1 OTOP1 OTUD6A PAX6 PCDHGA4 PCDHGA8 PCDHGB1 PCDHGB3 PCDHGB5
PDCD1 PDCD1LG2 PDHX PKD2L1 PLA1A POTEF POTEI PRICKLE4 PRR29 PTGDR RAG1 RGCC RGS8 RNASE11 RNASEL RNF225 RP1 RTBDN SBSN SDS SELE SERINC4 SERPINB11 SFTPA2 SH2D6
SH2D7 SHKBP1 SIDT1 SIGLEC9 SLC22A8 SLC28A2 SLC52A1 SMIM41 SNX17 SPAG6 SPATA31G1 SPINK9 SPINT3 SPMIP9 STAG2 STKLD1 SYNE3 TAS2R19 TAS2R46 TEKT5 TFEC TGM6 THSD1 TMEM45B TMIE
TMSB15C TNR TNS2 TNS4 TPSB2 TRNT1 TSHZ1 TXNL4A UCK1 UNC93A USH1G VSIR VTCN1 WASHC3 WDR91 WDR97 WFDC5 WFDC9 XK YWHAQ ZC2HC1B ZEB1 ZEB2 ZNF541 ZNF556
ZNF648

Silenced gene: HOOK1
